MCF7 ABEXINOSTAT 10UM 24H
Homo sapiens, Enrichr library Sciplex Drug Perturbation Signatures 2025

Set type: genes differentially expressed after treatment with a drug or compound
Resource: https://jaspar.elixir.no/

Up-regulated or higher (500):
AAMDC, ABCB9, ABHD18, ABHD3, ABTB2, ACAP2, ACLY, ACSBG1, ACSL3, ACTG1, ADAMTS6, ADGRV1, AFF1, AFF4, AFG2A, AGMO, AGTPBP1, AKAP13, ALDOC, AMN1, AP2A1, APLP2, APMAP, ARF4, ARHGAP12,
ARHGAP26, ARHGAP9, ARID5B, ARIH1, ARL15, ARL6IP1, ARL8B, ARMH1, ARRDC4, ASCC3, ATG4B, ATG5, ATP1B3, ATP2B1, ATP2B4, ATP6AP2, ATP6V0A1, ATP6V0D1, ATP6V1A, ATP6V1C1, ATP6V1D, BAIAP2L1, BBS9, BCKDHB, BICDL1,
BOLA1, BSG, BZW2, CACUL1, CADM2, CALM1, CALN1, CALR, CALU, CAP1, CAVIN1, CBFA2T2, CBX4, CCDC186, CCDC47, CCDC57, CCDC88A, CCNYL1, CCS, CCSER2, CD81, CDH18, CDPF1, CEACAM20, CEP112,
CEP290, CGN, CGREF1, CHKA, CHPF, CLCN3, CLEC16A, CLIP2, CLPTM1, CLTC, CLU, CNKSR3, CNNM2, COG5, COL26A1, COTL1, COX6A1, CPEB4, CPM, CREB3L2, CRIM1, CRISPLD2, CRY1, CSRP1, CTNND2,
CYP46A1, CYTH1, CYTH3, DACH2, DAD1, DBI, DCAF7, DDIT3, DENND2C, DENND4A, DFFA, DHCR7, DHRS2, DMXL2, DNAH3, DNAI1, DNAJC1, DOCK4, DPF3, DPM1, DYNLL2, EEF2, EEFSEC, EFNA5, EGFL7,
EGLN3, EIF2B3, EIF4EBP2, ELL2, EML4, EML6, EPPK1, ERBB4, ETV7, EVI5, EXOC6B, EXT1, EXTL3, FAM117A, FAM120B, FAM13B, FAM234A, FAM91A1, FBH1, FBXL2, FBXO33, FBXW7, FDFT1, FGD6, FHIT,
FMNL2, FNDC3B, FRMD5, FRYL, FSTL5, FTL, FTO, GABRB3, GCAT, GCLC, GCNT2, GDE1, GDF11, GDPD1, GIPC1, GLCE, GLS2, GM2A, GMCL1, GNAI2, GNS, GPR137C, GPR155, GRB14, GRB2,
GRN, GSK3B, H1-10, H2AC6, H2BC15, H2BC5, H2BC8, H3-3B, H3C12, H3C4, H4C8, HABP4, HADHB, HERC1, HERC4, HIP1, HLTF, HMGCR, HMGCS1, HOMER1, HSD17B11, HSP90AA1, HSP90B1, HYCC2, ID2,
IDH1, IDI1, IFI6, IFT88, INAFM1, INSIG1, IRGM, ITPR2, JPT1, KDM5B, KIAA0319L, KIDINS220, KIF3A, KIF3B, KIF5C, KLHL13, KLHL24, KLHL28, KMT2C, KNTC1, KREMEN1, KTN1, L2HGDH, LGALS1, LGMN,
LIMA1, LMBR1, LMTK2, LMTK3, LOC112694756, LPCAT3, LPIN1, LRBA, LYST, MACROD2, MAGT1, MAN1A1, MAN1A2, MAP3K13, MAP3K3, MAPK10, MAPK8, MARCHF6, MARK3, MARK4, MAX, MCCC1, MCL1, MEGF9, METAP2,
MFSD8, MIA3, MICU1, MIPOL1, MLLT3, MNAT1, MORF4L1, MPP2, MT1X, MT2A, MTHFR, MUSK, MYCBP2, MYH14, MYL12A, MYO9A, NABP1, NARS2, NBEA, NBEAL1, NCAM2, NCEH1, NCOA3, NEK1, NFAT5,
NKTR, NME7, NOSIP, NPC1, NPC2, NPTN, NR4A1, NR4A3, NR6A1, NUBPL, NXN, OASL, OGA, OS9, OSBPL8, OTUD7A, OTUD7B, P4HB, PABPC1, PAG1, PANK3, PARP16, PCBP3, PCDH9, PCLO,
PCYOX1, PEAK1, PHF14, PIAS1, PICALM, PIK3C2A, PIKFYVE, PIP5K1A, PKM, PLCL1, PLD3, PLEKHB2, PLEKHM3, PLS1, PMEL, PNPLA8, POLG2, POLR2L, PPFIA1, PPHLN1, PPM1D, PPM1E, PPP1R12B, PPP1R13B, PPP1R21,
PRDX1, PRKCA, PRKCSH, PSME4, PTEN, PTGES2, PTGR1, PTPN1, PTTG1IP, RAB11FIP1, RAB1A, RAB7A, RAD51B, RALGAPA2, RB1CC1, RBBP5, RERE, RFX3, RIOK3, RIPK1, RLF, RNASE7, RNF114, RNF149, RNF19A,
RNF216, RNFT1, RNFT2, ROBO1, RORA, RPL18, RPL28, RPL38, RPL3L, RPLP1, RPLP2, RPS15, RPS16, RPS18, RPS5, RPS6KA5, RSU1, RTN2, RTN3, RYBP, SAMD12, SBF2, SBNO1, SCD, SCGB1D1,
SCPEP1, SEL1L, SELENOI, SELENOP, SENP5, SERINC3, SERTAD2, SEZ6L2, SFTPA2, SGPL1, SH3GL3, SIRT2, SKP1, SLC16A10, SLC23A1, SLC25A21, SLC26A5, SLC35D4, SLC35F4, SLC35F5, SLC4A8, SLC9A1, SLIT2, SMYD3, SNAP29,
SNAPC1, SND1, SOAT1, SORBS1, SPAG9, SPATA17, SPTAN1, SPTBN1, SPTLC2, SQSTM1, SREBF1, SRGAP2, SRRM3, SSBP2, SSBP3, SSR1, STAT1, STAT2, STAT3, STK24, STX8, SUFU, SUN1, SYAP1, SYNJ2BP,
TAOK3, TASP1, TBC1D8, TBCE, TCN2, TENM1, TEX14, TEX2, THEM4, TIMP2, TIMP3, TM7SF2, TMBIM6, TMEM135, TMEM41B, TMOD2, TMPRSS9, TMTC2, TMTC3, TNFRSF10B, TNIK, TOR1AIP2, TRIM2, TRIM37, TSC22D2,
TUBA1A, TUFT1, TXNDC16, TXNIP, TXNRD1, TYW1B, UBA52, UBAP2, UBB, UBE2E2, UBE2H, UBE4A, UBL4A, UBN1, UBR3, ULK4, USP15, USP25, USP32, USP49, USP53, USP8, USP9X, VCL, VDAC2,
VGF, VMP1, WDR26, WDR37, WDR44, WDR70, WIPI1, WSCD1, WWOX, XPR1, XRRA1, YPEL2, YWHAB, ZBTB20, ZBTB43, ZCCHC14, ZER1, ZFAND6, ZFP90, ZHX3, ZKSCAN1, ZKSCAN5, ZNF217, ZNF280C, ZSWIM6

Down-regulated or lower (499):
ABCC5, ABHD2, ACBD6, ACTN1, ADAMTS19, ADAR, ADCY1, ADGRG6, ADNP, AGAP1, AGO2, AGR2, AHNAK, AK1, AKAP9, ALCAM, AMZ1, ANK3, ANKRD11, ANKRD17, ANLN, ANP32B, AOPEP, APBB2, APP,
APPBP2, AREG, ARFGEF1, ARFGEF3, ARHGAP10, ARHGAP11B, ARHGAP24, ARID1A, ARID1B, ARID2, ARSG, ASH1L, ASPM, ATAD2, ATAD2B, ATP8B1, ATP9A, ATRNL1, ATRX, ATXN1, ATXN2, ATXN7, ATXN7L1, AVL9, B4GALT1,
BAZ1A, BAZ1B, BAZ2B, BCAS3, BCAS4, BCL2, BIRC6, BMP7, BMPR2, BPTF, BRCA1, BRCA2, BRIP1, BRWD1, BTBD7, CA12, CACNG4, CALCR, CANX, CBX5, CCDC170, CCND1, CCSER1, CD63, CDV3,
CELSR1, CELSR2, CENPF, CENPP, CHD6, CHD9, CKAP5, CLDN3, CLIP1, COP1, COX6C, CPA6, CREBBP, CSDE1, CSE1L, CSNK1A1, CTBP2, CTCF, CTSD, CUEDC1, CUX1, CXXC5, CYB561, CYRIB, DCDC2,
DDAH1, DDX6, DENND1A, DGKH, DHDDS, DIAPH2, DIAPH3, DICER1, DIDO1, DIP2C, DLC1, DLG5, DNAJC22, DNMBP, DOCK1, DOCK5, DSCAM, DSPP, DST, DYRK1A, ECPAS, EEF1A2, EEIG1, EHBP1, EHMT1,
EIF2AK2, EIF3A, EIF4B, EIF4G1, ELAPOR1, ELOF1, ELP2, EMP2, ENO1, ENOSF1, EPS15, EPS15L1, ERBB3, ERBIN, ESR1, ESRP1, EVL, EXOC4, FAF1, FAM193A, FANCA, FANCI, FBP1, FBXL17, FCHSD2,
FDPS, FGF13, FLNB, FNBP4, FOXP1, FUT8, FXYD3, FZR1, GABPB2, GAPDH, GATA3, GFRA1, GNA14, GNAQ, GNAS, GNB1, GNGT1, GPC6, GPD2, GPHN, GPRC5A, GREB1, GRHL2, GSE1, GTF2I,
GTF2IRD1, HACD2, HDGF, HDGFL3, HECTD1, HECW2, HMGB1, HNRNPA1, HNRNPA2B1, HNRNPF, HNRNPR, HNRNPU, HNRNPUL1, HS3ST3A1, HS6ST3, HSP90AB1, HSPB1, IGF1R, IGFBP4, IGFBP5, IMMP2L, INPP4B, IQANK1, IRS1, ITGB4,
ITGB5, JARID2, JMJD1C, JUP, KANSL1, KAT6B, KAZN, KCNK6, KDM2A, KDM3B, KIF13A, KMT5B, KPNB1, KRT18, KRT19, KRT8, KRT80, KYNU, LARGE1, LARP1, LARP4B, LDLRAD4, LGALS12, LLGL2, LONRF2,
LPP, LRCH1, LRIF1, LRP1B, LY6E, LYPD6B, MACF1, MACROD1, MAGI3, MALRD1, MAML3, MAP3K1, MAP3K20, MAP4, MAP4K3, MAP7, MAST4, MB21D2, MBNL1, MCCC2, MED13, MED13L, MIS18BP1, MKI67, MLPH,
MREG, MROH1, MRPS18B, MSI2, MTCL2, MTDH, MYO5C, MYOF, NAALADL2, NAV1, NCAPG2, NCKAP5, NCOA2, NCOR1, NDUFAF6, NEBL, NECAB1, NF1, NFIB, NHSL1, NIPBL, NMD3, NOS1AP, NPAS3, NR2F2,
NRCAM, NRG3, NRIP1, NRP1, NSD1, NSD2, NT5C2, NTN1, NUCKS1, NXNL2, OPA3, PA2G4, PACS1, PAN3, PARD3, PARD3B, PARD6B, PATJ, PAWR, PBX1, PBX3, PCBD2, PCDH7, PCED1B, PDE8A,
PDS5A, PDS5B, PDXK, PFN1, PGR, PHACTR2, PHC3, PHIP, PIEZO1, PIK3R1, PITPNC1, PKN2, PKP4, PLCB1, PLXDC2, PMEPA1, POTEF, PPP4R3A, PRC1, PRKAR1B, PRKCE, PRKDC, PRLR, PRR11, PRRC2B,
PRRC2C, PTBP2, PTK2, PTPRA, PTPRF, PTPRG, PTPRK, PUM2, PXDN, QKI, R3HDM2, RAB22A, RAB31, RABL6, RAD21, RALGPS2, RANBP17, RAPGEF1, RBM39, RBM47, RBPMS, RC3H1, RERG, REV3L, RFWD3,
RFX7, RGS6, RHOBTB3, RHPN2, RMND1, RNASE12, RNASE3, RNF115, RPL15, RPL30, RPRD2, RPS11, RPSA, RREB1, RSF1, RTN4RL1, RXRA, S100A10, S100A11, SACK1B, SCAF11, SCMH1, SCRN1, SCUBE2, SDK1,
SEMA3C, SENP6, SEPTIN9, SERPINA3, SET, SETD2, SF3B3, SFXN2, SGMS1, SH3BP5, SH3D19, SH3RF1, SHANK2, SHISA9, SHTN1, SIDT1, SIPA1L1, SKA2, SLC1A5, SLC24A3, SLC25A24, SLC25A25, SLC38A1, SLC39A6, SLC6A14,
SLC7A2, SLTM, SLX4IP, SMAD3, SMARCC1, SMC4, SMIM14, SMIM44, SMURF1, SMURF2, SPATS2, SPIDR, SPOPL, SPPL2A, SPTSSB, SRGAP1, SRRM2, SRSF4, ST8SIA6, STAG2, STARD10, STARD13, STC2, STRN3, SUCLG2,
SULF2, SVIL, SYNE2, SYTL2, TANC2, TAPBP, TBC1D5, TBC1D9, TBL1X, TBL1XR1, TCF12, TCF25, TENM3, TET2, TET3, TFF1, THADA, THOC7, THRB, THSD4, TJP1, TLK1, TLK2, TMCC1, TMEM150C,
TMEM164, TMEM64, TMPO, TMPRSS4, TNRC18, TOP2A, TOP2B, TOP6BL, TOPBP1, TP53, TPD52L1, TPM4, TPX2, TRA2A, TRIM33, TRIM56, TRIO, TRIP12, TRPS1, TSC22D1, TUBA1B, TUBB, TUG1, UBE2E1, UBE2K,
UBE2R2, UBE4B, UBR5, UBTF, UGDH, UNK, USP34, VAV2, WDFY3, WNK1, XBP1, XPO1, XRCC5, YAP1, YWHAE, ZFAND3, ZFHX3, ZFR, ZHX2, ZMYM2, ZMYND11, ZMYND8, ZNF609, ZNRF1
